Organism: Homo sapiens
Source: Enrichr library LINCS L1000 Chem Pert
Set type: genes differentially expressed after treatment with a drug or compound
Resource: https://clue.io/

Up-regulated or higher (18):
WNT7A TANK GRN EPHA3 ITIH3 PLCE1 RRP1B LHX2 DPT PIP SPICE1 EXT1 OCEL1 MYO10 PAX4 ARHGAP19 SIGLEC8 ARHGAP22

Down-regulated or lower (22):
ALG6 ATP9A CCL18 CD7 CDC14A CDC14B CERS4 DDIT4 DDX19A DHRS2 DNAJC6 ENPP1 HLA-DRA IKBKB IKBKE ISL1 METRN NRIP1 PIN1 RAI14 TMEM230 ZNF329

Set: CPC014 PHH 24H-s1118-10.0
